betazole-1812
Homo sapiens, Harmonizome dataset CMAP Signatures of Differentially Expressed Genes for Small Molecules

Set type: small molecule perturbation
Association: gene-small molecule associations by differential expression of gene following small molecule perturbation
Measurement: gene expression by microarray

Increased expression (99):
- UTRN (utrophin)
- FGD6 (FYVE, RhoGEF and PH domain containing 6)
- PPP3R1 (protein phosphatase 3 regulatory subunit B, alpha)
- IGFBP5 (insulin like growth factor binding protein 5)
- CAPN10 (calpain 10)
- MYL4 (myosin light chain 4)
- SULT1A2 (sulfotransferase family 1A member 2)
- MMP3 (matrix metallopeptidase 3)
- MPDZ (multiple PDZ domain crumbs cell polarity complex component)
- DIP2C (DIP2 acetate--CoA ligase C (putative))
- CWC25 (CWC25 spliceosome associated protein)
- SRRM2 (serine/arginine repetitive matrix 2)
- HNRNPA0 (heterogeneous nuclear ribonucleoprotein A0)
- SCAMP5 (secretory carrier membrane protein 5)
- SGPP1 (sphingosine-1-phosphate phosphatase 1)
- NID2 (nidogen 2)
- SLC7A1 (solute carrier family 7 member 1)
- ORAI2 (ORAI calcium release-activated calcium modulator 2)
- KHSRP (KH-type splicing regulatory protein)
- DLGAP4 (DLG associated protein 4)
- NAA16 (N-alpha-acetyltransferase 16, NatA auxiliary subunit)
- EML3 (EMAP like 3)
- SAXO6 (stabilizer of axonemal microtubules 6)
- HPGD (15-hydroxyprostaglandin dehydrogenase)
- HMOX1 (heme oxygenase 1)
- PIP5K1A (phosphatidylinositol-4-phosphate 5-kinase type 1 alpha)
- LMNB1 (lamin B1)
- PLA2G6 (phospholipase A2 group VI)
- EML2 (EMAP like 2)
- CHST8 (carbohydrate sulfotransferase 8)
- ITGA10 (integrin subunit alpha 10)
- SUSD6 (sushi domain containing 6)
- FAM149B1 (family with sequence similarity 149 member B1)
- APOL6 (apolipoprotein L6)
- TBC1D30 (TBC1 domain family member 30)
- ING1 (inhibitor of growth family member 1)
- H1-0 (H1.0 linker histone)
- AKTIP (AKT interacting protein)
- CDC42EP3 (CDC42 effector protein 3)
- RAB11B (RAB11B, member RAS oncogene family)
- TPD52L1 (TPD52 like 1)
- TAF15 (TATA-box binding protein associated factor 15)
- CTSZ (cathepsin Z)
- TNFRSF25 (TNF receptor superfamily member 25)
- ZNF710 (zinc finger protein 710)
- CYP3A4 (cytochrome P450 family 3 subfamily A member 4)
- CXCL3 (C-X-C motif chemokine ligand 3)
- CACNG4 (calcium voltage-gated channel auxiliary subunit gamma 4)
- EGR1 (early growth response 1)
- ZFX (zinc finger protein X-linked)
- MRPS11 (mitochondrial ribosomal protein S11)
- DLL3 (delta like canonical Notch ligand 3)
- ZFYVE9 (zinc finger FYVE-type containing 9)
- ZNF239 (zinc finger protein 239)
- ZNF280D (zinc finger protein 280D)
- TAOK1 (TAO kinase 1)
- PTPN11 (protein tyrosine phosphatase non-receptor type 11)
- APH1A (aph-1A gamma-secretase subunit)
- ITPR1 (inositol 1,4,5-trisphosphate receptor type 1)
- CREB1 (cAMP responsive element binding protein 1)
- HIRA (histone cell cycle regulator)
- TNKS2 (tankyrase 2)
- PEX26 (peroxisomal biogenesis factor 26)
- LYPD3 (LY6/PLAUR domain containing 3)
- IPPK (inositol-pentakisphosphate 2-kinase)
- SOCS6 (suppressor of cytokine signaling 6)
- RNF126P1 (ring finger protein 126 pseudogene 1)
- BCL9 (BCL9 transcription coactivator)
- SULT1B1 (sulfotransferase family 1B member 1)
- DNPEP (aspartyl aminopeptidase)
- QKI (QKI, KH domain containing RNA binding)
- PTPRN2 (protein tyrosine phosphatase receptor type N2)
- TADA2A (transcriptional adaptor 2A)
- CDK17 (cyclin dependent kinase 17)
- FSCN1 (fascin actin-bundling protein 1)
- FNDC4 (fibronectin type III domain containing 4)
- USP27X (ubiquitin specific peptidase 27 X-linked)
- DDX31 (DEAD-box helicase 31)
- CCN3 (cellular communication network factor 3)
- CSTF2T (cleavage stimulation factor subunit 2 tau variant)
- SSX2IP (SSX family member 2 interacting protein)
- ZMIZ2 (zinc finger MIZ-type containing 2)
- ZFTRAF1 (zinc finger TRAF-type and ring finger containing 1)
- NGF (nerve growth factor)
- HHEX (hematopoietically expressed homeobox)
- BAX (BCL2 associated X, apoptosis regulator)
- TAF5L (TATA-box binding protein associated factor 5 like)
- APBA2 (amyloid beta precursor protein binding family A member 2)
- AP1S1 (adaptor related protein complex 1 subunit sigma 1)
- KIAA0485
- RARS1 (arginyl-tRNA synthetase 1)
- CPE (carboxypeptidase E)
- EMSY (EMSY transcriptional repressor, BRCA2 interacting)
- SNCA (synuclein alpha)
- ATAD5 (ATPase family AAA domain containing 5)
- TBX2 (T-box transcription factor 2)
- E2F4 (E2F transcription factor 4)
- B9D1 (B9 domain containing 1)
- CDK3 (cyclin dependent kinase 3)

Decreased expression (98):
- CLCF1 (cardiotrophin like cytokine factor 1)
- MGC12488
- ZBTB3 (zinc finger and BTB domain containing 3)
- ARHGEF1 (Rho guanine nucleotide exchange factor 1)
- LRP5 (LDL receptor related protein 5)
- GLI3 (GLI family zinc finger 3)
- KYAT1 (kynurenine aminotransferase 1)
- AMPD2 (adenosine monophosphate deaminase 2)
- SPSB1 (splA/ryanodine receptor domain and SOCS box containing 1)
- EDN1 (endothelin 1)
- ZNF767P (zinc finger family member 767, pseudogene)
- PC (pyruvate carboxylase)
- KIFC3 (kinesin family member C3)
- GRAMD1C (GRAM domain containing 1C)
- TRMU (tRNA mitochondrial 2-thiouridylase)
- METTL2B (methyltransferase 2B, tRNA N3-cytidine)
- UNC119 (unc-119 lipid binding chaperone)
- IGFLR1 (IGF like family receptor 1)
- KRT15 (keratin 15)
- WDR18 (WD repeat domain 18)
- LGALS3BP (galectin 3 binding protein)
- RAB3IL1 (RAB3A interacting protein like 1)
- DCLRE1B (DNA cross-link repair 1B)
- UGGT1 (UDP-glucose glycoprotein glucosyltransferase 1)
- GTPBP6 (GTP binding protein 6)
- RNF25 (ring finger protein 25)
- CGREF1 (cell growth regulator with EF-hand domain 1)
- TINAGL1 (tubulointerstitial nephritis antigen like 1)
- CCNJL (cyclin J like)
- MX1 (MX dynamin like GTPase 1)
- PTDSS2 (phosphatidylserine synthase 2)
- XPNPEP3 (X-prolyl aminopeptidase 3)
- CPEB1 (cytoplasmic polyadenylation element binding protein 1)
- MYL5 (myosin light chain 5)
- RNF31 (ring finger protein 31)
- TNRC6B (trinucleotide repeat containing adaptor 6B)
- E2F1 (E2F transcription factor 1)
- PLD2 (phospholipase D2)
- PPP4R3B (protein phosphatase 4 regulatory subunit 3B)
- TWNK (twinkle mtDNA helicase)
- TSPAN12 (tetraspanin 12)
- CAPN15 (calpain 15)
- JUNB (JunB proto-oncogene, AP-1 transcription factor subunit)
- IL17RA (interleukin 17 receptor A)
- TNNI3 (troponin I3, cardiac type)
- TBC1D12 (TBC1 domain family member 12)
- DHTKD1 (dehydrogenase E1 and transketolase domain containing 1)
- STAG3 (STAG3 cohesin complex component)
- TKFC (triokinase and FMN cyclase)
- PMM1 (phosphomannomutase 1)
- ARL2 (ARF like GTPase 2)
- TRAPPC14 (trafficking protein particle complex subunit 14)
- C1R (complement C1r)
- GPR176 (G protein-coupled receptor 176)
- ABCC5 (ATP binding cassette subfamily C member 5)
- CLIC3 (CLIC family member 3)
- ACBD4 (acyl-CoA binding domain containing 4)
- RUSC2 (RUN and SH3 domain containing 2)
- SPOUT1 (SPOUT domain containing methyltransferase 1)
- HYI (hydroxypyruvate isomerase (putative))
- SAMD9 (sterile alpha motif domain containing 9)
- ABHD4 (abhydrolase domain containing 4, N-acyl phospholipase B)
- SNAP29 (synaptosome associated protein 29)
- ASAP3 (ArfGAP with SH3 domain, ankyrin repeat and PH domain 3)
- ZNF747 (zinc finger protein 747)
- FUZ (fuzzy planar cell polarity protein)
- FUT1 (fucosyltransferase 1 (H blood group))
- GALK1 (galactokinase 1)
- PCOLCE (procollagen C-endopeptidase enhancer)
- BBS7 (Bardet-Biedl syndrome 7)
- TEDC2 (tubulin epsilon and delta complex 2)
- EAF2 (ELL associated factor 2)
- FER (FER tyrosine kinase)
- MPST (mercaptopyruvate sulfurtransferase)
- P2RX4 (purinergic receptor P2X 4)
- SYT17 (synaptotagmin 17)
- TMSB15A (thymosin beta 15A)
- KIAA0513 (KIAA0513)
- FIRRM (FIGNL1 interacting regulator of recombination and mitosis)
- ALG12 (ALG12 alpha-1,6-mannosyltransferase)
- CDIPT (CDP-diacylglycerol--inositol 3-phosphatidyltransferase)
- ARFRP1 (ARF related protein 1)
- CUEDC1 (CUE domain containing 1)
- TRPM4 (transient receptor potential cation channel subfamily M member 4)
- GSDMD (gasdermin D)
- HOXC4 (homeobox C4)
- HAUS6 (HAUS augmin like complex subunit 6)
- TOM1 (target of myb1 membrane trafficking protein)
- ZNF778 (zinc finger protein 778)
- ARHGEF10L (Rho guanine nucleotide exchange factor 10 like)
- SND1-IT1 (SND1 intronic transcript 1)
- DNAJC17 (DnaJ heat shock protein family (Hsp40) member C17)
- CRIP2 (cysteine rich protein 2)
- PCYT2 (phosphate cytidylyltransferase 2, ethanolamine)
- CINP (cyclin dependent kinase 2 interacting protein)
- SIX1 (SIX homeobox 1)
- FLJ22184
- IL32 (interleukin 32)
